Organism: Homo sapiens
Source: Enrichr library Table Mining of CRISPR Studies
Set type: hits from tables of published CRISPR screens

Genes (75):
- ABCF1 (ATP binding cassette subfamily F member 1)
- ADAD1 (adenosine deaminase domain containing 1)
- ALYREF (Aly/REF export factor)
- CALCOCO2 (calcium binding and coiled-coil domain 2)
- CAP1 (cyclase associated actin cytoskeleton regulatory protein 1)
- CCDC110 (coiled-coil domain containing 110)
- CCDC136 (coiled-coil domain containing 136)
- CCDC159 (coiled-coil domain containing 159)
- CCDC27 (coiled-coil domain containing 27)
- CCDC38 (coiled-coil domain containing 38)
- CD24 (CD24 molecule)
- CD46 (CD46 molecule)
- CDC42BPB (CDC42 binding protein kinase beta)
- CEP290 (centrosomal protein 290)
- COPB2 (coat protein complex I subunit beta 2)
- CTNNBL1 (catenin beta like 1)
- DCTN1 (dynactin subunit 1)
- DHX15 (DEAH-box helicase 15)
- DOCK7 (dedicator of cytokinesis 7)
- ECPAS (Ecm29 proteasome adaptor and scaffold)
- EIF3A (eukaryotic translation initiation factor 3 subunit A)
- ELF1 (E74 like ETS transcription factor 1)
- ELF2 (E74 like ETS transcription factor 2)
- ESYT1 (extended synaptotagmin 1)
- FAM114A1 (family with sequence similarity 114 member A1)
- FIRRM (FIGNL1 interacting regulator of recombination and mitosis)
- FUT4 (fucosyltransferase 4)
- GGA1 (golgi associated, gamma adaptin ear containing, ARF binding protein 1)
- GGNBP2 (gametogenetin binding protein 2)
- GOLGA6C (golgin A6 family member C)
- GOLGA6L10 (golgin A6 family like 10)
- HOOK1 (hook microtubule tethering protein 1)
- HSP90AA1 (heat shock protein 90 alpha family class A member 1)
- HSPA4L (heat shock protein family A (Hsp70) member 4 like)
- HTRA1 (HtrA serine peptidase 1)
- IFT88 (intraflagellar transport 88)
- IPO5 (importin 5)
- IQGAP2 (IQ motif containing GTPase activating protein 2)
- KHDC4 (KH domain containing 4, pre-mRNA splicing factor)
- KIF3A (kinesin family member 3A)
- KRIT1 (KRIT1 ankyrin repeat containing)
- KTN1 (kinectin 1)
- LRRCC1 (leucine rich repeat and coiled-coil centrosomal protein 1)
- MACF1 (microtubule actin crosslinking factor 1)
- MMRN1 (multimerin 1)
- NEK4 (NIMA related kinase 4)
- NF2 (NF2, moesin-ezrin-radixin like (MERLIN) tumor suppressor)
- NSUN2 (NOP2/Sun RNA methyltransferase 2)
- OTUD4 (OTU deubiquitinase 4)
- PANK3 (pantothenate kinase 3)
- PCM1 (pericentriolar material 1)
- PDIA6 (protein disulfide isomerase family A member 6)
- PDK4 (pyruvate dehydrogenase kinase 4)
- PPP2R3C (protein phosphatase 2 regulatory subunit B''gamma)
- PRPF38A (pre-mRNA processing factor 38A)
- RANBP9 (RAN binding protein 9)
- RNF216 (ring finger protein 216)
- RTL9 (retrotransposon Gag like 9)
- RUBCN (rubicon autophagy regulator)
- RUSF1 (RUS family member 1)
- SGK1 (serum/glucocorticoid regulated kinase 1)
- SHCBP1L (SHC binding and spindle associated 1 like)
- SNX1 (sorting nexin 1)
- SPA17 (sperm autoantigenic protein 17)
- SPTBN2 (spectrin beta, non-erythrocytic 2)
- TLE4 (TLE family member 4, transcriptional corepressor)
- TMEM163 (transmembrane protein 163)
- TRIM5 (tripartite motif containing 5)
- TRIP12 (thyroid hormone receptor interactor 12)
- TSGA10 (testis specific 10)
- WDR26 (WD repeat domain 26)
- ZNF202 (zinc finger protein 202)
- ZNF445 (zinc finger protein 445)
- ZNF585A (zinc finger protein 585A)
- ZNF671 (zinc finger protein 671)

Gene list: Supplemental, PMC5688218 (Tablesupplemental)
Study: PMC5688218
